Gene set: APTO-253_NCI-H2030
Species: Homo sapiens
Database: Harmonizome dataset Tahoe Therapeutics Tahoe 100M Perturbation Atlas
Description: APTO-253 perturbation in NCI-H2030 cell line (Tahoe Therapeutics)
Set type: drug perturbation
Association: gene-drug perturbation associations by differential expression of gene following drug perturbation
Measurement: gene expression by RNA-seq

Increased expression (100):
- MT2A (metallothionein 2A)
- PDE4D (phosphodiesterase 4D)
- PITPNC1 (phosphatidylinositol transfer protein cytoplasmic 1)
- IGFBP3 (insulin like growth factor binding protein 3)
- SAMD4A (sterile alpha motif domain containing 4A)
- HLA-B (major histocompatibility complex, class I, B)
- SMOC1 (SPARC related modular calcium binding 1)
- ROBO2 (roundabout guidance receptor 2)
- ARHGAP26 (Rho GTPase activating protein 26)
- GBE1 (1,4-alpha-glucan branching enzyme 1)
- HLA-A (major histocompatibility complex, class I, A)
- SHANK2 (SH3 and multiple ankyrin repeat domains 2)
- RPS8 (ribosomal protein S8)
- THSD4 (thrombospondin type 1 domain containing 4)
- CMIP (c-Maf inducing protein)
- KYNU (kynureninase)
- BASP1 (brain abundant membrane attached signal protein 1)
- RPL35A (ribosomal protein L35a)
- HIVEP2 (HIVEP zinc finger 2)
- RPL31 (ribosomal protein L31)
- PHLDB2 (pleckstrin homology like domain family B member 2)
- SVIL (supervillin)
- DOCK5 (dedicator of cytokinesis 5)
- HERC4 (HECT and RLD domain containing E3 ubiquitin protein ligase 4)
- NDRG1 (N-myc downstream regulated 1)
- AGAP1 (ArfGAP with GTPase domain, ankyrin repeat and PH domain 1)
- SERPINE2 (serpin family E member 2)
- ZSWIM6 (zinc finger SWIM-type containing 6)
- TAF15 (TATA-box binding protein associated factor 15)
- LOC102724023 (glutamine amidotransferase class 1 domain containing 3B)
- DOCK4 (dedicator of cytokinesis 4)
- IL6 (interleukin 6)
- MYO1E (myosin IE)
- PYGL (glycogen phosphorylase L)
- ATXN1 (ataxin 1)
- GOLGB1 (golgin B1)
- ALCAM (activated leukocyte cell adhesion molecule)
- VPS13B (vacuolar protein sorting 13 homolog B)
- EGFR (epidermal growth factor receptor)
- INTS6 (integrator complex subunit 6)
- FTH1 (ferritin heavy chain 1)
- P4HB (prolyl 4-hydroxylase subunit beta)
- CCL5 (C-C motif chemokine ligand 5)
- ARIH1 (ariadne RBR E3 ubiquitin protein ligase 1)
- MT1F (metallothionein 1F)
- CUX1 (cut like homeobox 1)
- RAD51B (RAD51 paralog B)
- FNDC3B (fibronectin type III domain containing 3B)
- TPM1 (tropomyosin 1)
- S100A6 (S100 calcium binding protein A6)
- COXFA4L3 (cytochrome c oxidase associated subunit FA4L3)
- EPAS1 (endothelial PAS domain protein 1)
- IER3 (immediate early response 3)
- VCL (vinculin)
- ZBTB20 (zinc finger and BTB domain containing 20)
- PTPRJ (protein tyrosine phosphatase receptor type J)
- ACTG1 (actin gamma 1)
- TPT1 (tumor protein, translationally-controlled 1)
- MAP7 (microtubule associated protein 7)
- ABTB2 (ankyrin repeat and BTB domain containing 2)
- ANKRD12 (ankyrin repeat domain 12)
- OSMR (oncostatin M receptor)
- SOD2 (superoxide dismutase 2)
- DHRSX (dehydrogenase/reductase X-linked)
- PMEPA1 (prostate transmembrane protein, androgen induced 1)
- ANGPTL4 (angiopoietin like 4)
- PCNX4 (pecanex 4)
- NNMT (nicotinamide N-methyltransferase)
- LRCH3 (leucine rich repeats and calponin homology domain containing 3)
- CALD1 (caldesmon 1)
- CD99 (CD99 molecule (Xg blood group))
- SIPA1L1 (signal induced proliferation associated 1 like 1)
- RPL34 (ribosomal protein L34)
- LOXL2 (lysyl oxidase like 2)
- CD44 (CD44 molecule (IN blood group))
- PDE10A (phosphodiesterase 10A)
- LDHA (lactate dehydrogenase A)
- IGFBP4 (insulin like growth factor binding protein 4)
- RAB31 (RAB31, member RAS oncogene family)
- PSEN1 (presenilin 1)
- CYP24A1 (cytochrome P450 family 24 subfamily A member 1)
- RPS29 (ribosomal protein S29)
- ASTN2 (astrotactin 2)
- RPS27 (ribosomal protein S27)
- RPS17 (ribosomal protein S17)
- NF1 (neurofibromin 1)
- FHIT (fragile histidine triad diadenosine triphosphatase)
- NHS (NHS actin remodeling regulator)
- NPAS2 (neuronal PAS domain protein 2)
- NLK (nemo like kinase)
- TANC2 (tetratricopeptide repeat, ankyrin repeat and coiled-coil containing 2)
- GALNT2 (polypeptide N-acetylgalactosaminyltransferase 2)
- USP36 (ubiquitin specific peptidase 36)
- GLIS3 (GLIS family zinc finger 3)
- LGALS1 (galectin 1)
- EHBP1 (EH domain binding protein 1)
- TBCA (tubulin folding cofactor A)
- IMMP2L (inner mitochondrial membrane peptidase subunit 2)
- MED13 (mediator complex subunit 13)
- RPL37A (ribosomal protein L37a)

Decreased expression (100):
HSP90AA1, PABPC1, TXNRD1, HSP90AB1, TFPI2, RTN4, HSP90B1, TOP2A, ITGB1, TMSB10, FTL, USP3, VIM, SLC2A3, AP2B1, WDR43, HNRNPA2B1, HSPA5, RBM39, TPD52, LANCL1, RAD21, YBX1, RBM25, NPM1,
ZNF292, CYRIB, TPM3, MATR3, TM4SF1, RPLP0, KIF5B, PRKDC, ECT2, YBX3, PPP3CA, PPP2R2A, ZFAND3, ERBIN, PSMD14, ANKRD28, CRIM1, FGB, NAMPT, RPS4Y1, ENAH, PAWR, PTMA, CHN1, TMEM123,
SLC38A2, TNPO1, YWHAZ, PFDN2, CALM2, ADGRG6, CCNL1, GRAMD1B, NUP58, SEMA3C, DHX15, MIS18BP1, EIF3H, SYNCRIP, PDIA6, FNBP1L, NOP58, KHDC4, QKI, MARCHF6, HNRNPU, RNF145, YME1L1, RICTOR, APP,
MORF4L1, VEZT, HMGA1, NCEH1, CSDE1, PCBP2, EEF2, SLC38A1, SPTBN1, FXR1, NQO1, NUCKS1, EIF4A1, WBP11, RHEB, ADAM9, ANXA2, RPL19, DYNC1H1, GNAI1, TAF1D, UBR5, TPX2, NAP1L1, TFG
